# Filgotinib_MIA PaCa-2

Organism: Homo sapiens
Source: Harmonizome dataset Tahoe Therapeutics Tahoe 100M Perturbation Atlas
Set type: drug perturbation
Association: gene-drug perturbation associations by differential expression of gene following drug perturbation
Measurement: gene expression by RNA-seq

Filgotinib perturbation in MIA PaCa-2 cell line (Tahoe Therapeutics)

Increased expression (100):
- VIM (vimentin)
- PSD3 (pleckstrin and Sec7 domain containing 3)
- DST (dystonin)
- CD44 (CD44 molecule (IN blood group))
- IMMP2L (inner mitochondrial membrane peptidase subunit 2)
- SEMA3A (semaphorin 3A)
- TP63 (tumor protein p63)
- GPRC5A (G protein-coupled receptor class C group 5 member A)
- NFAT5 (nuclear factor of activated T cells 5)
- STAT1 (signal transducer and activator of transcription 1)
- DLG1 (discs large MAGUK scaffold protein 1)
- EHBP1 (EH domain binding protein 1)
- RASSF8 (Ras association domain family member 8)
- RUNX1 (RUNX family transcription factor 1)
- RAD51B (RAD51 paralog B)
- TSC22D1 (TSC22 domain family member 1)
- EIF2AK2 (eukaryotic translation initiation factor 2 alpha kinase 2)
- DPYD (dihydropyrimidine dehydrogenase)
- VCL (vinculin)
- LDHA (lactate dehydrogenase A)
- BCAR3 (BCAR3 adaptor protein, NSP family member)
- IL1RAPL1 (interleukin 1 receptor accessory protein like 1)
- EXOC4 (exocyst complex component 4)
- ADGRG6 (adhesion G protein-coupled receptor G6)
- RIGI (RNA sensor RIG-I)
- AHNAK (AHNAK nucleoprotein)
- ZDHHC14 (zDHHC palmitoyltransferase 14)
- CADM2 (cell adhesion molecule 2)
- SMYD3 (SET and MYND domain containing 3)
- HIVEP3 (HIVEP zinc finger 3)
- PLK2 (polo like kinase 2)
- LPP (LIM domain containing preferred translocation partner in lipoma)
- ENO1 (enolase 1)
- APP (amyloid beta precursor protein)
- RNF213 (ring finger protein 213)
- SRGAP1 (SLIT-ROBO Rho GTPase activating protein 1)
- GNGT1 (G protein subunit gamma transducin 1)
- SP100 (SP100 nuclear body protein)
- EPHA4 (EPH receptor A4)
- GBE1 (1,4-alpha-glucan branching enzyme 1)
- AHNAK2 (AHNAK nucleoprotein 2)
- TNS3 (tensin 3)
- DOCK11 (dedicator of cytokinesis 11)
- PARP14 (poly(ADP-ribose) polymerase family member 14)
- ZC3HAV1 (zinc finger CCCH-type containing, antiviral 1)
- IFI6 (interferon alpha inducible protein 6)
- MACF1 (microtubule actin crosslinking factor 1)
- TANC2 (tetratricopeptide repeat, ankyrin repeat and coiled-coil containing 2)
- SCD (stearoyl-CoA desaturase)
- NPAS2 (neuronal PAS domain protein 2)
- PODXL (podocalyxin like)
- GNPDA1 (glucosamine-6-phosphate deaminase 1)
- SPATS2L (spermatogenesis associated serine rich 2 like)
- IFIT3 (interferon induced protein with tetratricopeptide repeats 3)
- UBE2E3 (ubiquitin conjugating enzyme E2 E3)
- PTK2 (protein tyrosine kinase 2)
- WARS1 (tryptophanyl-tRNA synthetase 1)
- FNIP1 (folliculin interacting protein 1)
- TTC28 (tetratricopeptide repeat domain 28)
- DYNC1H1 (dynein cytoplasmic 1 heavy chain 1)
- FMNL2 (formin like 2)
- TXNIP (thioredoxin interacting protein)
- EFNA5 (ephrin A5)
- AGAP1 (ArfGAP with GTPase domain, ankyrin repeat and PH domain 1)
- CDK6 (cyclin dependent kinase 6)
- TBC1D5 (TBC1 domain family member 5)
- PRELID2 (PRELI domain containing 2)
- MBD5 (methyl-CpG binding domain protein 5)
- HDAC9 (histone deacetylase 9)
- RAB27B (RAB27B, member RAS oncogene family)
- ANKIB1 (ankyrin repeat and IBR domain containing 1)
- TRIP12 (thyroid hormone receptor interactor 12)
- MBNL2 (muscleblind like splicing regulator 2)
- SYNE2 (spectrin repeat containing nuclear envelope protein 2)
- GCLM (glutamate-cysteine ligase modifier subunit)
- IFIT2 (interferon induced protein with tetratricopeptide repeats 2)
- DDX60L (DExD/H-box 60 like)
- RERE (arginine-glutamic acid dipeptide repeats)
- NCEH1 (neutral cholesterol ester hydrolase 1)
- DNER (delta/notch like EGF repeat containing)
- ITGB4 (integrin subunit beta 4)
- BABAM2 (BRISC and BRCA1 A complex member 2)
- BCAS3 (BCAS3 microtubule associated cell migration factor)
- AKAP9 (A-kinase anchoring protein 9)
- ADAM10 (ADAM metallopeptidase domain 10)
- CANX (calnexin)
- PGK1 (phosphoglycerate kinase 1)
- RGS4 (regulator of G protein signaling 4)
- ARHGAP5 (Rho GTPase activating protein 5)
- SDCCAG8 (SHH signaling and ciliogenesis regulator SDCCAG8)
- H1-0 (H1.0 linker histone)
- ANKRD12 (ankyrin repeat domain 12)
- OAS2 (2'-5'-oligoadenylate synthetase 2)
- ADAR (adenosine deaminase RNA specific)
- ENO2 (enolase 2)
- PLSCR1 (phospholipid scramblase 1)
- CFAP299 (cilia and flagella associated protein 299)
- ERRFI1 (ERBB receptor feedback inhibitor 1)
- EPB41 (erythrocyte membrane protein band 4.1)
- IFITM1 (interferon induced transmembrane protein 1)

Decreased expression (100):
HSPA5 MT2A HSP90B1 PTMA TXNRD1 TMSB10 RPS8 TPT1 RPS6 KMT2E RPL37A RPL26 SPAG9 RPS2 RPL35A RPS19 FTL NUP58 RPL23 TM4SF1 GARS1 EIF1 RPS12 PPP2R2A MAP1LC3B
RPL17-C18orf32 NAMPT RPS3 GAPDH RPL5 WSB1 RPL36 HSPA9 NPM1 TMEM41B RPS23 PABPC1 RPL38 RBM39 RPLP2 MT1X RPLP1 KDM3A RPS27A MATR3 RPL31 RPS29 ANXA1 RPL9 NAP1L1
RPL19 RPS10 RPL28 TNFRSF10D RPL18 ZEB1 YBX3 TFRC RPL37 RPL7A RPS25 SRGN PRRC2C USP34 ZFAND3 NOP58 RPS21 TAF1D RPL11 PTP4A2 EIF4A1 RPS24 RPL12 RPS13 EIF3A
RPL32 ADAM17 EREG PNISR RPL13A RPL7 RPL34 RPS16 WDR45B ZFP36L1 RPS27 ERO1A HMGA1 RPL36A RPL27 RPS5 YBX1 RTN4 PSMD14 RPS17 HNRNPH1 SREK1 HIF1A OLA1 MARK3
